# Ticlopidine

Organism: Homo sapiens
Source: Enrichr library LINCS L1000 Chem Pert Consensus Sigs
Set type: genes differentially expressed after treatment with a drug or compound
Resource: https://maayanlab.cloud/sigcom-lincs/#/Download

Up-regulated or higher (246):
AAMDC, ACP6, ACTA2, ADA2, ADAM10, ADD3, ADM, ADRB2, AK4, AKR1C2, AKR1C3, AKT3, ALAD, ALDH5A1, ALDH6A1, ALG8, ANO1, AP3M2, APOBEC3G, AQP3, ARHGEF40, ASH2L, ATP6V1D, AUTS2, BBOX1,
BHLHE41, BTG3, BTN3A1, C1RL, CA8, CAPN3, CBX1, CCND1, CCND2, CCNF, CCNG1, CD9, CD96, CDC14B, CDC42EP3, CDC45, CDKN1B, CEACAM1, CEACAM5, CEACAM6, CES1, CETN2, CFAP20, CHEK1, CLCA2,
CLDN8, CLEC2D, CLNS1A, COG7, COL10A1, COL5A2, CP, CREB1, CRISP3, CSRP2, CTSK, CX3CR1, CXADR, CXCL2, CXCL3, CXCL8, CYP4B1, DAZAP2, DCLRE1C, DEFB1, DGKA, DHFR, DIAPH2, DKK3, DLD,
DMD, DNAJA1, DNTT, DONSON, DSC3, DTX4, EDNRA, EGFL6, EHF, ENC1, ENO2, ERAP2, ESRP1, EYA2, F5, FAM111A, FAM171A1, FERMT1, FGFR3, FMO2, FN1, FOXG1, FRMD4B, FXYD3, FYB1,
GALNT6, GGH, GJA1, GNAS, GPM6B, GPR171, GREM1, GSTP1, GUCY1A1, HAT1, HSP90AA1, HSP90B1, ID1, ID3, IDH1, IFI44L, IFRD2, IKZF1, IL10RB, IL1RN, IL2RG, IL7R, INAVA, ITGA6, ITPKB,
IVNS1ABP, KIF14, KIF15, KIFAP3, KLF2, KLF4, KLF5, KLK10, KLK11, KRT13, KRT14, KRT5, KRT6A, LAMC2, LDHB, LDLRAD4, LEF1, LPAR6, LRIG1, LRRN3, LTF, MAGED1, MAL, MAP7, MARCKS,
MECOM, MICAL2, MMP1, MMP10, MMP12, MNAT1, MRPS16, MSMB, MXRA7, MYH10, NARS2, NEBL, NFATC3, NKX3-1, NLRP2, NUSAP1, OAS2, OAS3, OAT, OPTN, PAAF1, PAK1, PARP8, PBK, PCDH9,
PCP4, PDE3B, PFKL, PGAM1, PGD, PI3, PIP5K1B, PLPBP, PNMA8A, PODXL, POSTN, PRAME, PRKD3, PRNP, PRPF4, PSCA, PTHLH, QDPR, RAB11FIP1, RAC2, RASA4, RASGRP1, RBBP4, RCBTB2, RDX,
RGCC, RIPK4, RSF1, S100A2, S100A8, SAMD9, SCGB1A1, SCNN1A, SERPINA1, SIRT3, SKAP1, SLC15A2, SLC44A4, SLPI, SMAD1, SMARCA1, SMC2, SNX11, SOBP, SORL1, SPARC, SPATS2L, SPP1, SPRR1B, SPRR3,
SRSF1, ST6GALNAC2, STEAP1, SUCLG2, SULF1, TAF9B, TAPBPL, TMEM230, TMPRSS4, TP63, TREM1, TRIM29, TTF1, UBE2E3, UBE2G2, UCHL1, UNG, VSNL1, XPO7, ZNF185, ZNF395

Down-regulated or lower (245):
TGFB1, APOD, WASF1, DUSP5, METRN, PRSS8, OSBPL10, CLU, CBS, FTH1, SMPDL3A, PTPRE, MAOA, FST, NT5E, TMEM158, AIM2, HSPA2, GNG11, SERPINE2, SNAP25, COBL, PAM16, JPT1, HMOX1,
EFHD1, KRT8, ADAMTS1, ABHD6, CLIP3, SCAMP4, RAMP1, PFDN4, GNG12, HBD, FABP4, SLC1A1, CRYAB, SLC43A3, RASIP1, ETFA, TM4SF1, TLE2, PLAAT3, RAB9A, HTATIP2, TBC1D9, AXIN1, CILP, NEFH,
DST, GMFB, TMEM131, DDAH1, FRZB, EBI3, IL1R1, TNFRSF12A, KCNK3, SCG3, GRIA2, MT1X, SCRG1, SEZ6L2, DNAJC12, APOC2, KIF1A, SLC38A1, SPON2, ATP2B1, TIMP1, CHSY1, HMG20B, IL32, VAMP8,
HSPB8, RPS4Y1, GPR37, EEF1A2, TMEM176B, BAX, CYB5A, NPY1R, FADS2, APOC1, CLEC3B, BASP1, ADAMDEC1, CITED2, CXCL9, POLR2I, C1QB, AKAP12, PDLIM7, SPINK4, LSM5, PIK3R3, ASS1, SMTN, CD40,
GADD45A, DNAJA3, DNAJC6, VAV3, RBP1, APOE, NUPR1, SOWAHC, RAB13, EXT1, STK26, NKG7, TSPAN4, SAMSN1, CPS1, ABCB1, PCDH17, HMGCS1, KHDRBS3, DNASE1L3, MFAP4, TM4SF4, FLNC, CHIC2, SIKE1,
ELN, DEFA5, SLC30A1, L1CAM, RHOF, CALML5, CLCA1, ATP2A3, PXDC1, WDFY3, ADGRL1, ZFAND6, RGS16, TFPI, CHN2, LMO2, HNMT, FUT1, TMEM132A, ZCCHC24, SELENOW, ANPEP, CFD, PLPPR1, AGRN,
PLAC8, STARD13, ACTC1, EPN2, IGFBP1, CDC20, C1QTNF1, SLC22A17, AXL, RBM15, PENK, MGLL, CGA, HSD17B6, MT1M, F12, SDC4, DRAM1, BEX1, SFRP1, TMED5, SDC3, ATP6V0A1, CD163, MT1G,
ROBO1, CLDN4, RPS27L, P3H2, ANKRD10, GATM, PMP22, FADS1, CST6, MGP, TNFRSF11B, SLCO4A1, EIF1AY, PPP1R17, SERPING1, TNC, C1S, GAL, REG1B, HHEX, DMPK, PLK2, SLC24A3, HAND1, CDC42EP4,
TYMP, SELENOP, RTN1, GSTM3, TXNDC9, PDE1A, IGFBP4, PXDN, MFAP2, ATP5F1D, DBI, MTCL1, CTSG, CCL19, LPCAT1, GATA2, ITGAV, CPVL, DCX, SOCS3, C1QA, CDC34, PTGDS, DES, TMEM165,
CDR2L, NES, MCUB, GLS, TIMM13, NNMT, CPM, CNR1, TIMM22, CD55, FADS3, RTN2, DSE, PMM2, CNPY3, VCAM1, SLC5A6, SUV39H1, MFSD1, ADCY9
